Gentian Violet-18 mg/kg in Corn Oil-Rat-Liver-3d
Rattus norvegicus, Enrichr library DrugMatrix

Set type: genes differentially expressed in rat or human cells and tissues after a compound
Resource: https://ntp.niehs.nih.gov/drugmatrix/

Up-regulated or higher (259):
A2m, Abcc6, Abhd14b, Abhd8, Abi1, Acad8, Acox2, Acsl1, Acsl3, Actl6a, Adss2, Agxt2, Ahcy, Akr1d1, Alb, Ammecr1l, Anp32a, Arap1, Arf5, Asic3, Tat, Atp5mc2, Atp5mc3, Atp6ap2, Atrn,
Baat, Bkgd, Bmal1, Bsg, Bzw1, C13h1orf115, C17h6orf62-ps1, C18h18orf32, C4bpa, C9, Canx, Ccdc47, Cd14, Cd302, Cdc42, Cdo1, Ceacam9, Cela1, Ces1c, Cisd1, Clec4f, Clu, Cmpk1, Coa5, Comt,
Copa, Cops9, Cp, Cpb2, Cpeb4, Cpq, Crem, Csad, Csrp1, Cth, Ctsc, Ctss, Cyb5a, Cycs, Cyp2a2, Cyp2c11, Cyp2c22, Cyp3a18, Cyp3a23-3a1, Dcxr, Ddc, Ddx6, Dhtkd1, Dio1, Dmgdh,
Dnase1l3, Dnmt1, Dpyd, Dpys, Dram2, Echs1, Eef2, Eif5, Enpp2, Erp29, Fabp7, Fbxw11, Fkbp1a, Fmo1, Fndc3b, G0s2, G3bp2, Gadd45a, Gc, Gda, Gdi2, Ghdc, Gldc, Glod5, Gnmt,
Golga7, Gsta2, Gstm1, Gucy1b2, Hadh, Hao2, Havcr1, Helz2, Hmox1, Hp, Hrg, HSD3B, Htra1, Igfbp3, Insig2, Isca2, Isyna1, Ivns1abp, Jun, Kansl1l, Kat2b, Katnbl1, Kcna2, Khk, Pnp,
Kynu, Lcn2, Ldhal1, LOC302085, Lrp1, Lurap1l, Mal2, Manba, Maob, Map2k5, Marchf6, Mbl1, Mcee, Mpc1, Mpst, Mrpl15, Mrps5, Mst1, Myh9, Nedd4, Nedd8, Nek6, Nherf1, Nipsnap1, Nnt,
Notch2, Npm1, Nr1h4, Nrep, Orm1, P4hb, Pabir1, Pah, Pck1, Pcolce, Pdia3, Pdia4, Pdk4, Pecr, Pgap6, Pgk1, Pgrmc1, Pigr, Plg, Plrg1, Pmvk, Pnrc1, Popdc2, Ppa1, Ppif,
Ppm1b, Ppp1cc, Ppp2r1b, Prkar2a, Proc, Psma1, Psmd11, Pttg1ip, Pyroxd2, R3hdm2, Rab11b, Rab38, Rarres2, Rb1, Rdh10, Rdh16, RGD1565889, Rraga, Rrp7a, S100a9, S1pr5, Scp2, Sdf2l1, Sec22b, Selenop,
Serp1, Serpina3c, Serpina3m, Serpina3n, Serpind1, Serping1, Serpini2, Sert1, Shmt2, Slc10a1, Slc16a1, Slc19a2, Slc25a10, Slc25a20, Slc27a2, Slc2a2, Slc38a2, Slco1a1, Smim14, Sod2, Spcs3, Srm, Srsf11, Srsf5, Stac3,
Stat3, SULT1C1, Sult1e1, Tacr1, Tcp1, Tfg, Tfrc, Thada, Timm23, Tln2, Tmed2, Tmed7, Tmem176a, Tmem205, Tmem97, Tmt1a, Tpm4, Tprg1l, Tram1, Trnt1, Tsc22d1, Tspan12, Ttn, Txnip, Ube2b,
Ubqln1, Ugdh, Ugt2b15, Uso1, Vamp4, Vps29, Vps51, Vtn, Zfp36l1

Down-regulated or lower (341):
Cox5a Cyp2e1 Acat1 Ndufs6 RGD1561181 Atp6v0b Lypla2 Amfr Tspan31 Oaf Atf3 Mfsd2a Atp5mf Gckr Ndufb10 Psme1 Plin3 Rpl10 Spp2 Phb2 Fcgrt Gbe1 Churc1 Aadat Cyp1a2
Grhpr Serpina7 Btg2 Apoa1 Apoa2 Fads1 Ets2 Acadl Acaa1b Il33 Clta Psma5 Rps20 Sparc Fetub Sdhd Alad Id2 Acss2 Pon1 Apoa5 As3mt Plaat3 Fahd2a Lmbrd1
Psmd2 Hmgn1 Cavin3 Pccb Zfand6 Psme2 Rps10 Lipc Copz1 Vdac3 Slc25a30 Hmgcs1 Acta2 Rps7-ps20 Man1a1 Ndufa5 Acaa2 Hexa Pacc1 Slc25a25 Rps17 Rab5if Asgr1 Ang Sdf4
Ybx1 Tubb4b Mrpl41 Selenoh Asgr2 Ankrd13c Stmn1 Gne Eci3 Gsta3 Psmc2 Psmb4 Fam162a Aox1 Rps15 Ctsl Calm2 Rpl35a Ndufb8 Rpl39 Pts Sub1 Slc22a1 Mrpl18 Igfbp2
Nme1 Sdhb Itpa Gspt1 Lhpp RGD1564906 Pcbp1 Emc3 Ccdc80 Ltap1 F5 Acadm Ebpl Mtarc2 Cd74 Anapc11 Mrps35 Park7 Eif3h Urod Ubl3 Tgoln2 Agt Plbd1 Slco2b1
Prdx1 Nop53 Nme3 Prodh2 Samm50 Ier2 Tpt1 Serpina10 Psmc1 Napa Timm8a1 Srd5a1 Hsd17b6 Hsd17b2 Rrbp1 Rbbp7 Retsat Rpl10a Sult2a1 Alcam Eef1g Dgat2 Decr1 Osgin1 Cpa1
Plpp3 Pklr Aif1 Ccz1 Ndufv2 Gdf15 Cfi Macrod1 Ugp2 Cmtr1 Ndufa3 Psma4 Vkorc1 Mrps12 Eef1b2 Upb1 Tmem14c Cyp4f6 RGD1565157 Aldh6a1 Arhgef3 Rps8 Swi5 Nlgn2 Mrps28
Cyp7a1 Stard10 RGD1309362 Hmgb1 Enpp3 Apcs C3 Son Nupr1 Tceal8 Nudt4 Psmb3 Rpl23 Mtx2 St3gal6 Rps6 Psenen Prph Uqcrh Rfc1 Cfap20 C4bpb Dpp4 Snrpel1 Adtrp
Rnf130 Rps11 Npc2 Mrpl27 Akap17a Mtarc1 Avpr1a Etfb Use1 Rbp1 Cyp2c6 Atp6v1c1 Wbp1l Mif Itih3 Rpsa Selenow Carhsp1 Tmem135 Tmem183a Rps19 Tmem11 Fasn Fbp1 Sqor
Snrnp25 Apoc1 Pgrmc2 Fabp1 Hmga2 Gabarap Akr1c14 Rpl32 Pon2 Pgcka1 Vegfa Pdcd2 Os9 Gjb1 Fam120a Hspa8 Ifrd1 Mat1a Ftcd Sypl1 Fah Crat Acly Mvd Hspe1
Ibsp Idi1 Atp6v1f Tpsb2 Bag3 Pxmp2 Naxd Cdc50a Glul Sdc2 Secisbp2l Cmbl Acox1 Ndufb7 Rnaset2 Tsku Snrpb Cdip1 Ran Tmem150a Ccl6 Rpl12 Prelid1 Timm10 Psmb10
Cdh1 Ca3 Snw1 Esd Pgam1 Ndufs2 C2 Itih4 Fth1 Plbd2 Kank1 Nit1 Irak1 Atp5mc1 LOC120101643 Atp5pb Ndufb5 Prlr Urah Bud31 Apoe CES5 Mgmt Cyp51 Atp5po
Rida Sod1 UGT1A6 Akr1a1 Mxd4 Acy1 Rps5 Tars1 Rbis Lamtor2 Mrpl30 Rnase4 Ehhadh Hsd17b10 Tbca Cox7b Azgp1 Fads2 Hnrnpm Txn1 Acsl4 F10 Kmo Ninj1 Cops4
Atp5f1a Rpl29 Washc3 Cxcl12 Nme2 Rtcb Yars1 Abhd2 Reep6 Rps3a Acads Chchd3 Atp5f1c Btf3 Laptm4b Ntmt1
